Organism: Mus musculus
Source: KEA3, kinase perturbations GEO library
Content: genes that change after a single kinase is perturbed (GEO study)

Genes (297):
Cd300ld, Tpcn2, Gpr88, Tollip, Pla2g15, Ackr2, Il6, Nfil3, Tceal1, A030007N12Rik, Pard6g, Ptgs2, Ccn5, Carhsp1, H3c14, Ints7, Trp53i11, Ranbp6, Retn, Sprr1a, 9430098F02Rik, Ptpn23, Rtl8c, Tmem252, Has1,
B830008J18RIK, Smox, Kcne2, Npl, 2900097C17RIK, Vegfc, Lum, Heyl, Zfp449, Dchs1, Itm2a, Prkcg, Tubb2a-ps2, Slc26a4, Kcne4, Cradd, Bbs9, Entpd1, GM7111, Slc6a2, Cd38, Slc8b1, Serpina3c, Pdlim5, Kpna3,
D030041H20RIK, Gpr174, Pmvk, Fgfbp3, Gm5879, D2Ertd640e, Ear12, Klhl13, Arl15, Rpl13a, Rfc4, Adipoq, Iqcg, Cabcoco1, Angptl4, Leo1, Ttpa, Tmem33, Pi15, Ms4a8a, Adamts4, Atl2, Ptx3, Trem1, Ccl9,
Efhd1, Adora2b, St7, Rrad, H2bc22, Clec4e, Plcxd2, 9230104K21Rik, Meox1, Lrp11, Dcdc2a, Coa5, Mbd1, B230303O12Rik, Rtn2, Pappa, Endou, Slc18a2, Lmnb1, Cpeb4, Rnf141, Glt28d2, Gucy1a1, Gm2223, Ptar1,
Hmgcs2, Steep1, B930012P20Rik, LOC100045796, 4930595D18Rik, Pdgfrl, D9Ertd292e, Stmn2, Mrpl50, Klhdc1, Klhl5, Fcgr4, Fga, Clca1, Batf, Cd14, Igf1, Spry4, Cd68, Slc30a2, Mme, Vtn, Fgf18, Tekt4, Cd59a,
IL1F9, Ada, Coxfa4l3, D10Ertd709e, Tbc1d8, Tmem45b, Tmt1a3, 6820431F20Rik, Fbln1, Abhd10, Sema4c, E2f7, Zmynd12, Cdc42ep2, Ahcyl2, Med27, Tmem45a, Cxcl5, Gpr171, Bmal1, GM10047, 2010204K13Rik, Schip1, Tmcc3, Litaf,
Slfn3, Vipr2, 1110002L01Rik, Kif26a, Rel, Cyp26b1, Ide, Odad2, Tfpi2, Mr1, Arf2, Msrb3, Tmem100, Epha2, Upk1b, Oaf, Rad52, Serpinh1, Mapk8ip1, 5430404G13Rik, Mkx, Prkab1, Clybl, 1700109H08Rik, Aoc3,
Alpl, LOC552876, H2ac23, Ednra, Ppargc1a, Creb3l1, Hacd3, Adcy8, 4833417J20Rik, Net1, Ift22, Poln, 5033423O07Rik, 5730416O20RIK, Pdcd5-ps, Ankrd37, Ramp3, Twsg1, Hyal1, Ifi27l2a, Wfdc1, Pde12, SIGLEC5, 2610005L07Rik, Fgg,
Zfp868, Apol8, Fbxw10, Eln, Gm11783, Mfap5, Wfdc17, Npr3, Serpinb1a, Mat1a, Cyth1, Igfbp3, Podxl, Met, Acsl4, Igkv15-103, Pierce1, Slco1c1, Inhbb, Cers3, Dubr, Chil3, Brox, Gna14, Rasl11a,
Nfkbid, Orai3, 9530019H20Rik, Mmp2, Mpzl1, Ifna9, Dyrk3, Prxl2c, Trim15, Nr2f1, Ear3, Tnfsf9, Cidec, Nts, Myom1, Hilpda, Fer, Cd300lg, Vcam1, 5033430I15Rik, Dio2, Clec4n, Nuak2, Tifa, 5230400M03Rik, Cyp2e1,
Gdf15, Mest, Gorab, Lin7c, Rasd1, Slc15a3, Slc35a5, Ucp1, Cdkn1a, Gm19990, Dep1, Acot1, Nrp, Daam2, D18ERTD232E, Tatdn2, D14Ertd725e, Sigmar1, Tspan9, Slc38a4, Synj2bp, Stom, Slc35a3, S1pr3, Rnf125,
Il1rn, Pigx, Tmem120a, Tshz1, Fabp1, Cyria, Rnd3, Ear1, Apoc2, Zfp979, Coxfa4l2, Spon2, Pdk4, Arg1, Stk33, Cxcl2, Stk38l, Slc16a6, Pla2g12a, Ereg, Cd209f

Set: MYLK KNOCKDOWN MOUSE GSE14525 SAMPLE 1888
